# CPC006 VCAP 24H-temsirolimus [ci779]-10.0

Organism: Homo sapiens
Source: Enrichr library LINCS L1000 Chem Pert
Set type: genes differentially expressed after treatment with a drug or compound
Resource: https://clue.io/

Up-regulated or higher (16):
AKT1, ATP2B3, C6orf62, CCNA2, CDKN2D, COL4A3, COMMD4, DHRS12, DSP, ETHE1, GNG13, H2BC8, PPARG, SASH3, TP53, ZNF821

Down-regulated or lower (18):
GABRA6 ZMIZ1 ME2 GABRQ ARL4A DAXX ARFIP1 BSPRY OPLAH CCDC40 IFT81 BCR DDX3X GABBR1 ECD RECK TRAM2 GMFB
